# BRD-A19500257_geldanamycin_A549_24_h_3.33_um

Organism: Homo sapiens
Source: Harmonizome dataset LINCS L1000 CMAP Signatures of Differentially Expressed Genes for Small Molecules
Set type: small molecule perturbation
Association: gene-small molecule associations by differential expression of gene following small molecule perturbation
Measurement: gene expression by L1000 assay

Increased expression (200):
APOB, JUP, KLHDC10, SLPI, TBC1D4, HLA-DQA1, CREM, CDK19, MAN2A1, TXNIP, ST13, KIF5C, LTA4H, GOLGB1, MYH10, FXR1, RBKS, ZSWIM8, HSPA4, MAP7, FOXO4, TSPYL5, CSRP2, STK26, CAT,
STC2, CEACAM6, ENPP2, EXT1, KRT15, EPHX1, CXADR, GPATCH8, FAM117A, DSP, FBLN1, HSPH1, DDX17, EIF4B, SLC7A7, ABHD4, PLTP, DYRK3, SELENOP, ATP2C1, BAG3, CDH1, AFF1, HSPE1, GABARAPL1,
HBD, ME1, MME, CXCL13, PDLIM5, BRD8, S100A10, DEPTOR, PDZK1, COL4A5, GABRP, HBP1, P4HA1, LBH, HEPH, SAMSN1, BEX1, SV2C, CAST, NUMA1, KRT19, QPRT, MYO6, NRIP1, CYFIP2,
1060P11.3, ZBTB38, PERP, AKR1C2, FZD7, SULT1A1, CRABP1, SCPEP1, P4HA2, RAPGEF2, UBB, GCLM, CHGB, MFAP5, CRIM1, KLHL24, CES2, PRRC1, GSTA1, AKR1C3, IGBP1, BAG6, MAOA, MSMB, CPB1,
SNHG32, LANCL2, BBX, CD24, KRT14, ACBD3, CRABP2, TBX3, DNAJB6, HSPA1A, KRT17, KIZ, AKR1B1, KRT5, RPL22, ADAMDEC1, CCNG2, RRBP1, DAB2, SEC31A, NR1D2, NXN, AKR1C1, PLBD1, EPCAM,
PBLD, RETREG1, CRYAB, HEBP1, STAT6, TBC1D9, SESN1, TFF1, P3H2, FNBP1, RND3, NR3C1, WIF1, ANOS1, CCNG1, SLC2A3, SLC35A3, SI, FTH1, GLUL, SOD2, ERBB2, RSL1D1, PLD3, MAST2,
SH3BP5, KRT13, MERTK, TSPAN13, RARRES1, EGFL6, NDRG1, ABL1, CES1, NFIL3, ACKR3, OSBPL9, NEFH, HPGD, PGAP1, GPX3, HMOX1, RPL31, KRT8, PRUNE1, LXN, POLR1D, CCNB1IP1, KCNJ2, ST6GALNAC2,
DAPK1, DENND2D, GADD45B, CD163, ANPEP, PPL, MYB, NID2, CLU, SNAP25, C1orf54, DUSP14, CGA, AURKA, EPB41L3, DNAJC12, EGFR, CSNK2B, PROM1, FOSL2, ZKSCAN1, IGF1R, TGFBR3, DDC, PDCD4

Decreased expression (162):
KLF6, FSD1, TRIB3, YWHAH, MGLL, CALM1, RRM2, CRIP2, PHTF2, AMDHD2, EIF5A, SULF1, MCM4, DKK1, MCUB, PAPSS2, MELK, SLC1A4, TK1, CSTA, MCM10, UBE2E3, PHLDA2, PLA2G2A, SPRY2,
MCL1, TNC, IFI27, JUN, MX1, POP5, MMD, NT5E, PRSS3, GPD1L, PDGFRA, STX1A, SERPINE1, MYBL2, SPOCK1, WSB2, AREG, NR2F1, TACC1, ALDH1A3, CTNNAL1, C1R, EZH2, CD69, KAT2B,
ETV1, POLE2, CHL1, L1CAM, SPRY4, LMO4, DGKZ, THBS2, TUBB6, LOC100505650, VSNL1, GRIA2, ENC1, ITGB1BP1, G0S2, SERPINF1, SPRED2, RFC5, AHNAK2, TFPI2, IFITM1, DHRS2, FOSL1, SQOR, CRIP1,
PCSK1, WARS1, ENO1, SERPINE2, POLD4, SCD, CDK2, CD47, C3, PHLDA1, PRKCA, TUBB2A, PLN, CENPU, TGFBI, RGS4, TRIB2, EPHB2, YWHAB, FEN1, PHGDH, DLX2, PTPN12, RGS1, AKAP12,
PLAU, STK17A, IER3, ID1, FABP7, KLF2, SOX9, BHLHE40, ITGA6, SOBP, PXMP2, BRCA1, DUSP6, GNAS, ATP6V0B, SMAD1, CKLF, PTGS2, CHRDL1, FHL1, NR2F2, ZBTB18, KLF4, DTL, TFF3,
RHOB, CDC7, MCM5, FOXG1, COPS7A, CCDC85B, BAMBI, SLC20A1, ASRGL1, STEAP1, ANXA1, CDCA4, SATB2, TUBG1, TIMM8B, GINS2, ITPR1, METRN, CXCL8, PFKP, CCNE2, DUSP4, EXOSC4, PRIM1, ANKRD10,
CXCL1, NCALD, EPHA2, NRGN, RNASEH2A, PLAT, NFIB, ANK2, SHMT2, DHFR, CXCL12, H2BC8
